CDCA5
Homo sapiens, Harmonizome dataset CM4AI KOLF21J CRISPRi Gene Perturbation Atlas

cell division cycle associated 5.  (NCBI Entrez Gene Database, 113130)

Set type: gene perturbation
Association: gene-gene perturbation associations by differential expression of gene A following perturbation of gene B
Measurement: gene expression by RNA-seq

Increased expression (238):
CD6, TNNI1, PKP1, SOX18, GRXCR2, RASSF10, SPDYE4, CLEC19A, CCL5, LRRC55, DMRTC1B, CELA3A, CRB1, MYBPHL, NECAB2, MAP3K7CL, FGD2, CHRND, ADGRE3, EGFL8, EGFL6, PLIN1, PPBP, SSTR5, DIRAS2,
MFAP5, KCNU1, SPDEF, DSPP, OR6B1, ASCL5, POPDC2, OR14A2, OR4M2, IL37, KCNK13, THEMIS, TNFSF4, MYOM3, FBLN7, NDUFA9, BSX, NLRP10, DLL4, GRIN2A, RASSF6, PKD1L1, SPX, NXF3, ENPP7,
SCPPPQ1, CPHXL2, FAM240B, ALX4, MYH4, DNAAF1, ANO3, SMPX, ZNF729, ADRB3, DOK7, DEPP1, CFAP119, LY6S, EPCIP, PRR20G, STRIT1, CPNE8-AS1, CFAP97D2, NPIPB2, GLYATL1B, TMEM273, FLACC1, GCSAM, F5,
SDR16C5, DMP1, MTNR1B, TMEM229A, LRTM3, ECT2L, FPR1, SYCP2, HNF4A, ZNF589, MYT1L, IRF8, HPR, PPP1R16B, VCX3A, MS4A13, PGC, TACSTD2, MSX2, MSX1, CATSPER3, ANXA10, GOLGA6L4, ENPP3, FNDC1,
NOX3, GOLGA6A, TCP11X2, PSKH2, SNX31, C22orf42, DRD1, APBB1IP, AGXT2, EVPLL, RASGRP3, PKHD1L1, CRYBB3, LRRC46, MYF6, CCL25, TSNAXIP1, TM2D2, EDN1, EBLN1, TNR, AQP4, RETNLB, PABPC4L, LYL1,
KCNN4, TAGAP, CTSS, CTSF, PLCD4, CD28, SLC25A31, KCTD19, RASA4, PPP1R27, SLC17A3, BTG4, LYZ, SI, IL1A, SNED1, KISS1, GRIN3B, PATL1, PRPH, CALR3, ITGB3, SLC4A1, AMH, ANKRD53,
DMRTB1, LST1, ZMYND15, HCAR1, PRSS55, PRSS56, ACSM1, KCNH3, FRMPD2, TBC1D26, ANKRD31, MC5R, ABCD2, RTN4RL1, SLC51B, TIMP3, CYP2C19, SUPT7L, LHB, PHOSPHO1, GAL3ST2, MSANTD1, PF4V1, TP53AIP1, CCDC154,
CCDC152, CPZ, GLRA1, TBPL2, BAIAP2, TFCP2L1, ZNF491, TRNP1, SFXN1, CDHR2, ZNF99, CNTN6, TTC21A, TPTE2, PRSS36, TMEM79, PCNX1, ANTXR1, CDS1, ZNF337, TSC1, DERL3, NDUFS2, ARHGAP30, CAGE1,
TMEM185B, PLXNB2, ZNF749, CFAP251, SMTNL1, SCAPER, ADAMTS16, IGSF21, NUP210L, DGKD, INIP, RPA2, GUCD1, AKAP1, FABP6, PCBP2, KCTD7, CARMIL1, CSAD, FBXO3, FAM171A1, SAMD12, TMEM18, GRN, HUWE1,
SLC38A5, LRFN4, ZNF574, DESI1, GPN1, CEMIP, LHPP, ZNF689, AURKB, RNF149, EPB41L1, ZFR2, CCDC12

Decreased expression (103):
ATP5MGL, MYBPC1, SH2D6, FLI1, CRY2, CXCL1, ECHDC1, PCGF1, ETV2, GYS2, XTBD1, SPON2, ALDH1A2, ZNF774, NLRP7, RASA4B, FLNC, DPEP1, MNT, BTN1A1, DUSP29, CLDN18, PLN, ZNF225, CEP83,
SOAT1, PACSIN1, RBM45, GMPR, PRRT3, TLR2, DNAAF19, PCDHA4, ANGPT4, L3HYPDH, FGD3, ANGPTL7, RIBC1, CASS4, AARD, PDXP, CBX4, TSLIG3C, MUC19, CALR, RBM27, CMTM3, DNAJC28, UFSP1, GABRG3,
PPIC, SMPD3, STARD9, TTC29, NUP85, GRIN3A, TTLL10, PINK1, SMC1B, CCK, DHX16, TCTN2, MRPL11, SPARCL1, TOMM20, LETMD1, EIF2B1, HCN3, SYP, NAA35, GDF5, PTGDS, LARS2, NUP107, TUBD1,
ID3, WARS2, CEP135, C1orf159, PIAS2, SLC15A2, PEX2, LPAR3, TBC1D31, MBNL3, CHMP6, RELL2, COL8A1, C22orf23, RUNDC3A, EDNRB, TFRC, ASS1, POGLUT1, RRM2, NAA15, TRPS1, PLEKHA2, PIGW, SFT2D3,
ABL1, LPL, TMEM26
